Organism: Rattus norvegicus
Source: Enrichr library DrugMatrix
Set type: genes differentially expressed in rat or human cells and tissues after a compound
Resource: https://ntp.niehs.nih.gov/drugmatrix/

Up-regulated or higher (311):
Abcc2, Acaa2, Acox1, Adrm1, Ahcy, Akap17a, Akr1a1, Anp32e, Anxa2, Anxa5, Ap1ar, Ap2m1, Araf, Arfgap3, Arih1, Arl2bp, Arl6ip5, Arl8b, Armcx3, Arpin, Asns, Atf3, Atp6ap2, Atp6v0b, Atp6v1f,
Bag3, Btf3, C17h6orf62-ps1, C1qbp, Cacybp, Canx, Casp4, Ccdc47, Ccng1, Cd44, Cd63, Cdkn1a, Cept1, Chac1, Chchd3, Chordc1, Ciao2b, Cidea, Cldnd1, Clta, Cltc, Clu, Cnn3, Col4a1, Commd9,
Comtd1, Copa, Cops4, Cox5a, Creld2, Crem, Cryab, Ctsd, Ctsl, Cycs, Derl1, Dnajb9, Dnajc3, Dnd1, Dnttip2, Dot1l, Dusp5, Eef1g, Eif2s1, Eif2s2, Eif3g, Eif4a1, Eif4e2, Eif4ebp1, Emc10,
Fads3, Farsb, Fcf1, Fetub, Fip1l1, Fosl1, G0s2, G6pd, Gadd45a, Gars1, Glmp, Glod5, Gnpnat1, Golga7, Gpbp1, Gpnmb, Gpx2, Gspt1, Gstm1, Gstp1, Gtpbp2, Hadhb, Hbs1l, Herpud1, Hmox1,
Hsd3b7, Hspa5, Hspa8, Hspb8, Hspe1, Iars1, Ifrd1, Impact, Irak1, Itgb1, Jpt2, Jun, Kansl2, Kcna2, Kctd6, Kdelr2, Klf4, Klf6, Kmt2b, Kti12, Lamtor3, Lars1, Lcn2, Ldha, Lgals3,
Lgals8, Litaf, LOC100912041, LOC103690178, Lrrfip2, Lypla2, Magt1, Maml3, Manf, Map2k1, Mapk6, Mphosph8, Mrps18b, Mrps7, Msmo1, Mst1, Mthfd2, Mtor, Myc, Ndel1, Ndrg1, Ndufa5, Nob1, Nol3, Nop53,
Nop58, Nploc4, Npm1, Nr0b2, Ntmt1, Nudc, Nup93, Nupr1, Orm1, Osbp, Oser1, Osgin1, P4ha2, P4hb, Papola, Pdcd2, Pdia4, Pdk4, Pdrg1, Pecr, Pelo, Pfdn2, Pgam1, Pgk1, Pgrmc1,
Pgs1, Pitpnb, Pitrm1, Plaa, Plekhb2, Plk2, Plpp5, Pls3, Pmm2, Polr3d, Pon2, Ppp1r15a, Ppp1r18, Ppp2ca, Ppp2r1b, Prps1, Prr13, Psma1, Psma5, Psma6, Psmb3, Psmb4, Psmb7, Psmc1, Psmc2,
Psmc4, Psmc5, Psmd11, Psmd12, Psmd13, Psmd2, Psmd3, Psmd4, Psmd5, Psmd6, Psme4, Psph, Pum3, Rab24, Rab5a, Rab5if, Rab6a, Rack1, Rad23b, Ran, Reep6, Rexo2, RGD1561181, RGD1565157, Rheb,
Rnh1, Rnps1, Rpl10a, Rpl29, Rpl35a, Rpl39, Rpl6, Rps15, Rps3a, Rps5, Rps6, Rps7-ps20, Rps8, Rsl1d1, Sars1, Sdcbp, Sdf2l1, Sec22b, Sec23b, Serp1, Shmt2, Slc38a2, Slc39a4, Slc3a2, Smad5,
Smim7, Snrnp27, Sod1, Spcs3, Spsb1, Srm, Srp68, Srxn1, Ssna1, Ssr1, Ssr3, Stip1, Stk10, Sts, Tars1, Tbce, Tcp1, Tcp11l2, Tent2, Tfg, Tgif1, Timm10, Timm17a, Tmbim6, Tmed10,
Tmed2, Tmed7, Tmed9, Tmem248, Tmem254, Tmem39a, Tomm20, Trnt1, Tuba1b, Tubb4b, Txndc12, Ube2b, Ube2f, Ube2g2, Ubqln1, Ufsp2, Use1, Uso1, Usp14, Usp5, Vdac2, Vdac3, Vps37a, Wars1, Wdr12,
Wdr45, Yae1, Yars1, Ybx1, Ybx3, Yipf5, Ywhag, Zc3h15-ps3, Zfp142, Zfp219, Zwint

Down-regulated or lower (289):
Abcb11, Acta1, Acta2, Adi1, Adora3, Agrn, Akr7a3, Alcam, Aldh3a2, Ang, Ankrd13c, Apcs, Apoa1, Apoa2, Apoc1, Asgr1, Atp5f1a, Atp5f1c, Atp5f1d, Atp5mc3, Avpr1a, Azgp1, Bkgd, Bnip3l, Bola1,
Bri3, Bsg, Btg2, Bud31, C13h1orf115, C18h18orf32, C4bpa, C4bpb, C9, Ca3, Calm2, Calm3, Carhsp1, Cav1, Cavin3, Ccni, Cd1d1, Cd302, Cdc42, Cdh1, Cdh17, Cdo1, Ces1c, Cfl1, Churc1,
Cideb, Cldn3, Cnn2, Cnp, Cops9, Copz1, Cox7a2l, Cp, Cpb2, Cpne3, Cr1l, Creg1, Csrp1, Ctdsp1, Ctnnal1, Cxcl1, Cxcl11, Cxxc5, Cyp1a2, Cyp26b1, Cyp2c11, Cyp2c22, Cyp2c6, Cyp2e1, Cyp3a18,
Cyp3a23-3a1, Dclre1a, Dek, Depp1, Dhrs1, Dnpep, Dram2, Dsp, Dusp3, Dync1i2, Ebpl, Egln1, Ei24, Enc1, Epcam, Ephx1, Ethe1, F10, Fabp1, Fabp7, Fam162a, Fth1, Furin, Galnt2, Gbe1,
Gc, Gclc, Glul, Gnb1, Gsta2, Gstt3, Gtf2h5, Gusb, Gypc, Hadh, Hcfc1r1, Hdhd5, Hmg20b, Hmgn1, Hmgn3, Hprt1, Hrg, HSD3B, Ilk, Irf1, Irf7, Itih3, Itm2c, Khk, Pnp,
Lamp1, Lamtor2, Lamtor4, Laptm4b, Lcat, Ldhal1, Lhpp, LOC100910973, LOC120101643, Lurap1l, Mal2, Manba, Mgat1, Mgat4b, Mgmt, Micos10, Mif, Mpc1, Mrfap1, Mrpl16, Mrpl41, Mrps12, Mrps14, Mrps16, Mrps33,
Mrps5, Msrb1, Mtarc2, Mtmr11, Myadm, Nap1l4, Ndufa3, Ndufb10, Ndufb5, Ndufb8, Nfe2l2, Ninj1, Nipsnap3a, Nlgn2, Nme2, Nme3, Nrep, Oas1k, Ostf1, Pacc1, Pah, Palm2akap2, Park7, Pck1, Pdcd6ip,
Pdk1, Pdlim1, Pdlim5, Perp, Pgap6, Phlda3, Pigr, Pkdcc, Pkp2, Plin3, Plpp2, Pmvk, Pon1, Psma4, Psmb10, Psmb9, Psme1, Psme2, Ptgr1, Pxmp2, Rab11a, Rab17, Rab29, Rarres2, Rbbp7,
Rbis, Rbp1, RGD1564906, Rhoc, Rnase4, Rnf128, Rnf130, Rnls, Rpl10, Rpl23, Rps10, Rps11, Rps19, Rps20, Rras, Rrp7a, S100a16, Sc5d, Selenbp1, Selenof, Selenop, Selenow, Serpina10, Serpina3c, Serpina3n,
Sh3bgr, Skap2, Slc16a3, Slc22a1, Slc31a2, Slc40a1, Slc4a4, Snrpel1, Snw1, Snx3, Sod2, Sox4, Spp2, Sptbn1, Srd5a1, St3gal6, Stap2, Stat3, Stmn1, Stmp1, Sub1, Sult1e1, Swi5, Tacr1, Tagln,
Tagln2, Tbca, Tes, Tgm2, Tm4sf4, Tmem176a, Tmem223, Tmem50a, Tnfrsf9, Tpt1, Trap1, Tsc22d1, Tsen34, Tspan3, Ttc13, Ttn, Txn1, Ube2l6, Ube2r2, Ubl3, Ubl4a, Ugdh, Ugp2, UGT1A6, Ugt2b15,
Urah, Usp18, Vkorc1, Vps29, Vps9d1, Vtn, Wbp1l, Wdr1, Wfdc2, Xylb, Ywhah, Zfand6, Zfp36l1, Znrf1

Gene set: Ceramide C2-44 uM in DMSO-Rat-Primary rat hepatocytes-0.67d
